# Cyclopentanone-Oxime

Organism: Homo sapiens
Source: Enrichr library LINCS L1000 Chem Pert Consensus Sigs
Set type: genes differentially expressed after treatment with a drug or compound
Resource: https://maayanlab.cloud/sigcom-lincs/#/Download

Up-regulated or higher (248):
ACSL5, ADH1C, ADH5, ADIPOR2, AGRN, ALDH3A2, ANPEP, ANXA5, APBB2, ARHGAP6, ASS1, ASXL2, BARD1, BGN, BIRC2, BMI1, BRCA1, BUB1, C1QTNF3, C4BPB, CAMKK2, CANT1, CASP1, CASP10, CASP7,
CCNB1, CD19, CD40, CD55, CD72, CEACAM5, CEP55, CFB, CFI, CHST15, CILP, CKS2, CLCA2, CLDN3, CLEC2B, COBLL1, COL10A1, COL11A1, COL1A2, COL3A1, CPA3, CPB1, CRYBG1, CSNK1D, CST1,
CTH, CXADR, CXCL14, CXCL8, CYCS, DEFA5, DENND1B, DGKD, DHCR24, DHRS2, DMBT1, DNAJC12, DNPEP, DTL, DTX4, DUOX2, DUT, EFNA1, EIF5, EMP1, ENPP1, EPB41L4B, F13A1, FABP1, FABP4,
FBP1, FCGBP, FKBP5, FN1, FNDC3B, FOXO1, FPR1, FRAT2, GALNT3, GALNT6, GASK1B, GINS2, GIPC2, GLUL, GNA15, GOLIM4, GPER1, GSTZ1, GTPBP8, HK2, HLA-DQA1, HLF, HNRNPAB, HOPX, HOXC6,
HS3ST1, HSD11B1, ID1, IFI16, IFI44, IFI44L, IGFBP2, IGFBP4, IL13RA2, IL1R1, INPP5A, IRX5, ITPR3, JADE2, KIF14, KIF20A, KRT19, KRT5, LAMC1, LASP1, LEPROT, LIPT1, LMO2, LPAR2, LPAR6,
LRRC17, LY6E, MAGEA3, MAGEA6, MAOA, MAPK13, MCM6, MERTK, MGAT2, MMADHC, MMP14, MMP16, MMP7, MOCOS, MRFAP1L1, MRPS30, MST1, MT1E, MT1F, MT1G, MT1H, MT1HL1, MT1M, MT1X, MTUS1,
MX2, NAT1, NAT2, NBPF10, NDC80, NFATC4, NNMT, NPY1R, NRGN, NSDHL, NSL1, NUSAP1, OBSL1, OIP5, PANX1, PBX1, PCLAF, PCSK1, PDGFD, PER1, PLAC8, PLS3, PON3, PPARG, PPFIBP1,
PPL, PPP2CB, PPP2R2A, PROM1, PRR15L, PTPRG, PTPRZ1, PTS, PTX3, RAB13, RAB14, RAB20, RBP4, RER1, RHEB, RNASE1, RUNX1, S100A14, S100A2, SAT1, SCG5, SCNN1A, SDC2, SELENBP1, SELENOP,
SEMA4C, SERPINA1, SERPINH1, SH3BP4, SLC1A1, SLC2A10, SLC30A1, SLC35A5, SLC35D1, SLC35E2B, SLC38A10, SLC38A2, SLC39A14, SLC43A3, SOCS1, SORD, SRPRA, SRPX2, SSX1, STARD7, SUPV3L1, TCFL5, THBS1, TLR4, TM4SF1,
TMEM176B, TNFAIP6, TNFSF10, TPO, TRAF4, TRIM14, TRIM22, TSPAN1, TSPAN8, TTC38, TXNDC9, TXNIP, TXNL1, TYMS, UNC50, VAMP8, YAP1, ZBTB16, ZMIZ1, ZNF410, ZNF468, ZNF586, ZWINT

Down-regulated or lower (244):
UPK1B, IL7R, NOSIP, RRS1, GSTP1, PDE4B, TFRC, RNASE6, MYL4, ETS2, FOXF1, SERPINB9, DST, AHNAK2, GPR137B, OAT, MS4A6A, S100A12, LTBP3, HPGD, OPTN, PRAME, TMEM255A, HAGH, PERP,
KRT23, LSM5, SPOCK1, APLP1, CXCL5, MICAL1, TARBP1, HSD17B11, EIF1AY, VWF, BCL2A1, ERAP2, FXYD2, ACTC1, BLNK, PTGDS, MFAP3L, COCH, CXCL9, CYB5R2, NAGK, CLU, GAB2, PFN2, RAB3B,
PRG2, PABPC4, ELF5, DCUN1D4, ATP2B2, ASRGL1, RRAGD, NDRG1, GAS6, TUBA1A, MUC5B, ZNF750, ABCG2, GPRC5B, VEGFC, SOX9, EGF, VAMP1, ATP2B4, GMFG, MLLT11, TGM2, SRGN, GGH, DNAJB6,
IL6R, TOX, GATA3, PSMA7, CSRP2, FGF9, CCL21, STK38L, ANXA1, RCAN1, ACKR1, DDX21, NRCAM, MEIS2, GLIPR1, TIAM1, KLF6, HACD1, PPP1R14B, TAGLN2, FLNC, FOXD1, HERPUD1, CA2, TSPAN7,
EEIG1, CD69, DAB2, UBE2G2, PLAGL1, PLA1A, DLD, MSLN, RHCG, OVGP1, CD52, JCHAIN, ITGA5, ELF3, LPXN, CCR7, BTAF1, SDCBP, SLC22A3, CPM, MGLL, TBP, PLPP2, TNC, WASHC4,
CCDC91, DDX3Y, NKX3-1, RGCC, P2RY14, CHMP4A, KCTD12, A2M, AHSP, S100A6, TACC1, ERGIC2, KLK11, ADI1, TST, SLC2A1, ARMCX1, CXCL13, SCPEP1, RGS1, LGALS3, SH3YL1, ACTN1, UPK1A, CACNA1A,
HSPA2, CLEC11A, QPCT, ST13, CAPN3, STK17A, SLC14A1, STXBP6, EEF1A2, KDM3A, MSX1, TPPP3, KYAT3, KLK6, PDE8B, E2F2, EMX2, SERPINE1, ADAM19, IRF8, CXCL12, HSPB8, C1S, CNN3, CXCL10,
HEBP2, SOX10, QPRT, UBQLN2, PDE4DIP, OPN3, MNAT1, LDHB, MAP7, SELL, SCGB2A1, SMURF1, STC2, PNMA8A, NOTCH3, CHI3L1, GALC, ALDH5A1, BPGM, DNM1L, FAR2, TESC, NDRG4, MDFIC, MGST3,
NDRG2, ENPP2, PRUNE2, ARMCX2, BPI, CADM1, NR3C1, SRC, TCF7, RNASET2, EPHB2, NFASC, SUPT3H, ABCG1, CD1C, CCL19, IGF2BP3, DIPK1A, INSL4, STAP1, ALDH7A1, PTN, AMPD3, SOD2, ADAT1,
CHD7, CRISP3, RUBCNL, HOXA10, ZYX, COTL1, SERPINE2, SYNM, LEF1, RASA4, AKR1B1, KDM5D, PLBD1, VIM, ADGRE5, KRT14, APOD, MEIS1, CCNE1
